Organism: Homo sapiens
Source: Harmonizome dataset Carcinogenome Chemical Perturbation Carcinogenicity Signatures
Set type: small molecule perturbation
Association: gene-small molecule perturbation associations by differential expression of gene following small molecule perturbation
Measurement: gene expression by L1000 assay

Increased expression (51):
KIFBP, LCN2, CNPY3, TIMP2, BACE2, MAP7, PNKP, CYCS, STAP2, UBQLN2, INPP1, LOC122526780, CDC45, INPP4B, VAT1, PRR15L, MVP, HERC6, TERT, DYNLT3, SMARCD2, HLA-DMA, EIF4EBP1, ACOT9, RAB11FIP1,
TRIB1, TNIP1, TOMM34, PRKCH, P4HTM, NUCB2, DSG2, ANO1, IDE, PTPN3, DNM1, NFATC4, GTPBP2, NANOS3, TUBB6, ABCC5, MTMR6, CCP110, MTHFD2, SQOR, CTTN, MBNL2, SLC25A24, THBS3, IER3,
LPAR2

Decreased expression (57):
LDHD TLR4 ISOC1 LAP3 SLC7A5 PCNA CCNB2 CCNB1 CDC20 IDH1 UGDH CSK ADI1 IARS2 HAT1 DNM1L PPP2R3C RPS4Y1 PSRC1 FHL2 OXA1L SMNDC1 RBM15B LOC124907782 CHMP4B
HMGCR MAP4K4 TOP2A CD320 HMGCS1 NGRN AURKB ITGAE PSMD7 HERPUD1 ATP1A2 MELK TLCD3A CCNA2 SNX11 TRMT5 LMNB1 SYNM PSMA4 HMG20B AUNIP PRPF4 NUP37 KIF15 NUP62
GFPT2 BIRC5 PPP3R1 MYBL2 SCRG1 NFKBIA LTBP1

Gene set: CRCGN009_HEPG2_24H:M20
kepone 10.6 um perturbation at 24 h in HEPG2 (Carcinogenome)
